Gene set: GSE210476 2 V 3 RUTAECARPINE HUMAN
Species: Homo sapiens
Database: Enrichr library RummaGEO DrugPerturbations 2025
Study: GSE210476
Set type: genes differentially expressed after treatment with a drug or compound
Resource: https://rummageo.com/

Up-regulated or higher (16):
- ABHD6 (abhydrolase domain containing 6, acylglycerol lipase)
- ALOXE3 (arachidonate epidermal lipoxygenase 3)
- CEP192 (centrosomal protein 192)
- COPS7B (COP9 signalosome subunit 7B)
- GRK2 (G protein-coupled receptor kinase 2)
- KAT6B (lysine acetyltransferase 6B)
- KRT1 (keratin 1)
- MRFAP1L1 (Morf4 family associated protein 1 like 1)
- P3H1 (prolyl 3-hydroxylase 1)
- PAQR4 (progestin and adipoQ receptor family member 4)
- PCNT (pericentrin)
- PIP4P2 (phosphatidylinositol-4,5-bisphosphate 4-phosphatase 2)
- PKM (pyruvate kinase M1/2)
- RNF166 (ring finger protein 166)
- STARD7 (StAR related lipid transfer domain containing 7)
- ZFYVE19 (zinc finger FYVE-type containing 19)

Down-regulated or lower (34):
- SNN (stannin)
- EXOC3L4 (exocyst complex component 3 like 4)
- GPR143 (G protein-coupled receptor 143)
- CCL14 (C-C motif chemokine ligand 14)
- CYP2B6 (cytochrome P450 family 2 subfamily B member 6)
- CNTNAP5 (contactin associated protein family member 5)
- ICAM1 (intercellular adhesion molecule 1)
- CAPSL (calcyphosine like)
- RORA (RAR related orphan receptor A)
- MYH15 (myosin heavy chain 15)
- GPR37 (G protein-coupled receptor 37)
- ASIC4 (acid sensing ion channel subunit family member 4)
- MUC19 (mucin 19, oligomeric (gene/pseudogene))
- TTBK1 (tau tubulin kinase 1)
- FCAMR (Fc alpha and mu receptor)
- NPM2 (nucleophosmin/nucleoplasmin 2)
- SLC8A2 (solute carrier family 8 member A2)
- ADPRS (ADP-ribosylserine hydrolase)
- PLAGL2 (PLAG1 like zinc finger 2)
- CD48 (CD48 molecule)
- TSLP (thymic stromal lymphopoietin)
- HSF5 (heat shock transcription factor 5)
- BATF3 (basic leucine zipper ATF-like transcription factor 3)
- ARSF (arylsulfatase F)
- RASSF3 (Ras association domain family member 3)
- GRB10 (growth factor receptor bound protein 10)
- EIF1 (eukaryotic translation initiation factor 1)
- P2RX7 (purinergic receptor P2X 7)
- OBSL1 (obscurin like cytoskeletal adaptor 1)
- KIT (KIT proto-oncogene, receptor tyrosine kinase)
- SAT2 (spermidine/spermine N1-acetyltransferase family member 2)
- RAMP2 (receptor activity modifying protein 2)
- CCL4L2 (C-C motif chemokine ligand 4 like 2)
- FIBCD1 (fibrinogen C domain containing 1)
